Gene list: Tcf Regardless Effective Trilineage GSE101898 2
Species: Mus musculus
Database: Enrichr library RNAseq Automatic GEO Signatures Mouse
Study: GSE101898
Set type: genes differentially expressed between conditions of a GEO RNA-seq study

Up-regulated or higher (250):
1700018B08Rik, 2510009E07Rik, A2m, AA623943, AC133095.1, AC133095.2, Acaa2, Acsm4, Adtrp, Aff1, Alpl, Alppl2, Alyreffm13, Alyreffm14, Alyreffm15, Alyreffm16, Alyreffm17, Alyreffm2, Apod, Auh, Baz2b, BC080695, Bcorl1, Boc, Bpifb5,
Btnl7-ps, Cab39l, Cacna1h, Camk1d, Ccdc63, Cd1d1, Cd302, Cd74, Cep55, Cers6, Cldn19, Clk3, Cmklr1, Cphx1, Crxos, Csad, Csrnp2, Csrnp3, Ctsf, Cwc22rt1, Cwc22rt2, Cwc22rt4, Cwc22rt5, Cwc22rt6, Cwc22rt7,
D1Pas1, Dennd2b, Deptor, Dglucy, Dnah8, Dnajb13, Echdc2, Edc3, Eif1ad13, Eif1ad19, Eif1ad3, Eif1ad7, Eif1ad8, Eif4a3l1, Eif4a3l2, Elf3, Emp1, Exoc6b, Fam53b, Fam81a, Fry, Fyttd1, Gabarapl2, Gabra1, Gjc1,
Glrx, Gm11839, Gm11841, Gm12183, Gm16478, GM21293, Gm32996, Gm4482, Gm4779, Gm4782, Gm5134, Gm5576, Gm5989, Gm6158, Gm6189, Gm7104, Gm7957, Gm8038, Gpr160, Gprc5a, Grsf1, Gsg1, Gsta3, Gstp1, Gstp2,
H2-Oa, H2bc4, Hal, Hnf4a, Hormad2, Hsd17b11, Hsf2bp, Hydin, Il34, Inpp4b, Itgb3, Itpka, Kalrn, Kit, Klhdc7a, Klk13, Lgals3, Lrch1, Lrrc31, Lrrc34, Lrrn2, Lurap1l, Ly6g6e, Ly6k, Ly75,
M1ap, Mael, Mapt, Mcf2, Mlh3, Mllt10, Morc1, Mst1, Myh13, Myo1a, Myo1b, Myo1f, Myof, Nanog, Ndrg3, Nfatc2ip, Nfe2, Nfkbia, Nid1, Nlrp4f, Nt5dc3, Nt5e, Oas1a, Oas2, Oat,
Obox4-ps14, Obox4-ps28, Ooep, Id3, Pde8a, Pdzd2, Pecam1, Phf21a, Pla2g1b, Pla2g2f, Plekhb2, Plekhg3, Plekhh1, Plscr1, Pnck, Porcn, Pou2f3, Ppic, Ppm1j, Ppp1r14d, Pramel13, Pramel16, Pramel17, Pramel30, Pramel40,
Prph, Prss35, Prune2, Prx, Ptges, Ptgs1, Tns1, Rac2, Rcn1, Rfx2, Ror2, RP24-351P7.8, Rpl10l, Rpl30-ps9, Rpl39l, Rps12-ps10, Rtkn, Ryr3, Sccpdh, Scn4a, Sema5b, Serpinb1a, Slc18b1, Slc25a20, Slc30a2,
Slc4a5, Slc6a12, Slc6a8, Smc1b, Smtnl2, Sparc, Spata6, Spint1, Spz1, Stab2, Stag3, Steap3, Tbx3, Me1, Tcstv1b, Tcstv2b, Tcstv5a, Tcstv6a, Tesc, Tex19.1, Tfcp2l1, Tfpi, Tgfbi, Tmem181a, Tmem181b-ps,
Tmem72, Traf3ip2, Trf, Trim16, Trim44, Trim52, Trim75, Tuba3a, Tubb2b, Ubxn2a, Usp17la, Usp17lb, Usp17lc, Usp17ld, Usp17le, Wdr87, Wdtc1, Wnt5b, Xaf1, Zfp229, Zfp59, Zfp992, Zscan4f, Zswim9, Zyg11a

Down-regulated or lower (250):
Abca1, Acsl4, Adamts1, Adgrl2, Adk, AI314180, Aldh9a1, Amot, Apba2, App, Arhgap45, Atp10a, Atxn1l, B3gnt7, Bcl2, Bend3, Bicdl2, Bspry, C1qtnf6, Ca4, Casp3, Casq2, Ccdc7b, Cd109, Cd276,
Cdcp1, Cdh3, Cdk5rap3, Celsr2, Cend1, Cflar, Chd7, Cldn6, Clip3, Cnn2, Cnr1, Cphx1, Creld1, Crybg3, Ctc1, Cyyr1, D2hgdh, Dnmt3b, Dock6, Dpep2, Dppa3, Dpysl2, Dsc2, Dtx1, Dtx4,
Dusp4, Dusp5, Eeig2, Efnb2, Ehd2, Eif4g3, Elmo1, Emb, Enpp3, Epcam, Erdr1x, Esrp1, Etl4, Ext1, Eya1, Fabp5, Fam131b, Fam149a, Fam171b, Fam3c, Fasn, Fat1, Faxc, Fgf15, Fgf18,
Fgfbp1, Fgfr2, Fhl1, Fign, Fkbp4, Fndc3c1, Foxi3, Foxp1, Frem2, Frmd4b, Fv1, G2e3, Gabra3, Gadd45a, Gadd45g, Gfpt2, Gli1, Gli3, Glipr2, Gm10259, GM11518, Gm13237, Gm14303, Gm3052, Gm3055,
Gm5616, Gm6450, Gna14, Gng3, Gria4, Has2, Hipk2, Hmces, Hmgb2, Hmgb3, Hmgn5, Hmgxb4, Hmox1, Hs6st2, Hunk, Ica1, Id2, Igf2, Ina, Itpkb, Jakmip2, Kcnj3, Kcnk1, Kif1a, Klf6,
Klhl13, Klhl21, Lefty1, Lemd1, Lmna, Lrrk2, Mal2, Map7d3, Mboat1, Mfap3l, Mid1, Mid1-ps1, Miip, Mpdz, Mycn, Myo3b, Myrf, Naf1, Naprt, Nav2, Nes, Nexn, Nlrp9c, Ntn1, Nup62cl,
Odc1, Ogfod2, Patj, Pcnx2, Pdzd4, Peg10, Pgap4, Phc1, Pi4k2b, Pkdcc, Plekhg2, Pml, Pou3f1, Ppp4r1, Prag1, Prdx6, Prelid3a, Prickle1, Psmb3, Ptch1, Ptch2, Qser1, Rab11fip1, Rac3, Rbpms,
Reep6, Rest, Rgs2, Rhox6, Rhox9, Rimkla, Rlim, Selenoi, Sema3e, Sema6a, Serpini1, Setbp1, Setd7, Sfi1, Sfmbt2, Sfrp2, Sh3bgrl, Sinhcaf, Skil, Slc12a4, Slc16a2, Slc25a4, Slc25a40, Slc27a2, Slit3,
Smyd2, Soat1, Socs6, Sox11, Sp6, Spata13, Spcs3, Spink1, Spta1, Stk26, Stxbp6, Syngr3, Syt11, Tagln, Tasor2, Tbc1d9, Tbx19, Tcf7, Tcf7l1, Tdrd12, Tenm3, Tes, Tfdp1, Tle4, Tmem100,
Tmem125, TMEM28, Tmem47, Tmem54, Tns3, Tor3a, Tpm1, Trh, Trim36, Trim46, Trim67, Trp53bp1, Tshz1, Ttyh3, Tub, Ube2l6, Wnt7b, Wt1, Ybx3, Zdhhc2, Zfhx4, Zfp287, Zfp618, Zfp839, Zfp869
